# LJP007 A549 24H-NVP-TAE226-10

Organism: Homo sapiens
Source: Enrichr library LINCS L1000 Chem Pert
Set type: genes differentially expressed after treatment with a drug or compound
Resource: https://clue.io/

Up-regulated or higher (28):
AKR1C1, AKR1C2, ANXA4, ASS1, BCL6, C1RL, CPT1A, DDX17, DNAJC12, GAA, GABARAPL1, GRN, IFI27, IFITM1, IGFBP2, ITM2C, NUPR1, OBSL1, OPTN, PPL, RIPOR2, SERPINA1, SPATA20, SULT1A1, TMT1A,
TNFAIP2, TSC22D1, WDR45

Down-regulated or lower (44):
- ALDH1A3 (aldehyde dehydrogenase 1 family member A3)
- ATAD2 (ATPase family AAA domain containing 2)
- AURKB (aurora kinase B)
- BIRC5 (baculoviral IAP repeat containing 5)
- CCNA2 (cyclin A2)
- CD24 (CD24 molecule)
- CDC20 (cell division cycle 20)
- CDH2 (cadherin 2)
- CDK1 (cyclin dependent kinase 1)
- CENPU (centromere protein U)
- CEP55 (centrosomal protein 55)
- CLEC11A (C-type lectin domain containing 11A)
- COL15A1 (collagen type XV alpha 1 chain)
- COL1A2 (collagen type I alpha 2 chain)
- DLC1 (DLC1 Rho GTPase activating protein)
- EIF5A (eukaryotic translation initiation factor 5A)
- FABP7 (fatty acid binding protein 7)
- FJX1 (four-jointed box kinase 1)
- GINS1 (GINS complex subunit 1)
- GPM6B (glycoprotein M6B)
- HMGB2 (high mobility group box 2)
- IGFBP3 (insulin like growth factor binding protein 3)
- JPT1 (Jupiter microtubule associated homolog 1)
- KIF20A (kinesin family member 20A)
- LMO4 (LIM domain only 4)
- MAD2L1 (mitotic arrest deficient 2 like 1)
- MCM10 (minichromosome maintenance 10 replication initiation factor)
- MCM4 (minichromosome maintenance complex component 4)
- NAV3 (neuron navigator 3)
- NCAPG (non-SMC condensin I complex subunit G)
- PDGFRA (platelet derived growth factor receptor alpha)
- PHLDA1 (pleckstrin homology like domain family A member 1)
- PLK1 (polo like kinase 1)
- POLE2 (DNA polymerase epsilon 2, accessory subunit)
- RGS4 (regulator of G protein signaling 4)
- RIOX2 (ribosomal oxygenase 2)
- S100A7 (S100 calcium binding protein A7)
- SFRP1 (secreted frizzled related protein 1)
- SHCBP1 (SHC binding and spindle associated 1)
- TCF21 (transcription factor 21)
- TFRC (transferrin receptor)
- THBS1 (thrombospondin 1)
- TRIP13 (thyroid hormone receptor interactor 13)
- UBE2C (ubiquitin conjugating enzyme E2 C)
